Organism: Homo sapiens
Source: Enrichr library LINCS L1000 Chem Pert
Set type: genes differentially expressed after treatment with a drug or compound
Resource: https://clue.io/

Up-regulated or higher (93):
- EGFR (epidermal growth factor receptor)
- COG5 (component of oligomeric golgi complex 5)
- ATF3 (activating transcription factor 3)
- SLC7A1 (solute carrier family 7 member 1)
- CEBPB (CCAAT enhancer binding protein beta)
- CEMIP (cell migration inducing hyaluronidase 1)
- CD36 (CD36 molecule (CD36 blood group))
- VEGFA (vascular endothelial growth factor A)
- ACKR3 (atypical chemokine receptor 3)
- MLPH (melanophilin)
- RHOQ (ras homolog family member Q)
- HBEGF (heparin binding EGF like growth factor)
- RPS6KA2 (ribosomal protein S6 kinase A2)
- SQSTM1 (sequestosome 1)
- ASS1 (argininosuccinate synthase 1)
- IFRD1 (interferon related developmental regulator 1)
- DNAJB9 (DnaJ heat shock protein family (Hsp40) member B9)
- TSPAN7 (tetraspanin 7)
- ISG20 (interferon stimulated exonuclease gene 20)
- FHL2 (four and a half LIM domains 2)
- GDF15 (growth differentiation factor 15)
- S100P (S100 calcium binding protein P)
- LCN2 (lipocalin 2)
- PLCB4 (phospholipase C beta 4)
- INHBA (inhibin subunit beta A)
- ISG15 (ISG15 ubiquitin like modifier)
- CAMP (cathelicidin antimicrobial peptide)
- HLA-DRA (major histocompatibility complex, class II, DR alpha)
- MAFF (MAF bZIP transcription factor F)
- DDAH1 (dimethylarginine dimethylaminohydrolase 1)
- RBCK1 (RANBP2-type and C3HC4-type zinc finger containing 1)
- IARS1 (isoleucyl-tRNA synthetase 1)
- ZNF91 (zinc finger protein 91)
- HMOX1 (heme oxygenase 1)
- ATF4 (activating transcription factor 4)
- G0S2 (G0/G1 switch 2)
- DDIT3 (DNA damage inducible transcript 3)
- PLA1A (phospholipase A1 member A)
- PCK2 (phosphoenolpyruvate carboxykinase 2, mitochondrial)
- PSAT1 (phosphoserine aminotransferase 1)
- SARS1 (seryl-tRNA synthetase 1)
- RRAGD (Ras related GTP binding D)
- OGT (O-linked N-acetylglucosamine (GlcNAc) transferase)
- SRPK1 (SRSF protein kinase 1)
- IDH2 (isocitrate dehydrogenase (NADP(+)) 2)
- MYC (MYC proto-oncogene, bHLH transcription factor)
- PYCR1 (pyrroline-5-carboxylate reductase 1)
- DYRK3 (dual specificity tyrosine phosphorylation regulated kinase 3)
- DLGAP4 (DLG associated protein 4)
- SLC37A4 (solute carrier family 37 member 4)
- TSPAN4 (tetraspanin 4)
- FAR2 (fatty acyl-CoA reductase 2)
- POLE2 (DNA polymerase epsilon 2, accessory subunit)
- NEAT1 (nuclear paraspeckle assembly transcript 1)
- NPC1 (NPC intracellular cholesterol transporter 1)
- CD55 (CD55 molecule (Cromer blood group))
- GADD45A (growth arrest and DNA damage inducible alpha)
- C6orf62 (chromosome 6 open reading frame 62)
- TFDP2 (transcription factor Dp-2)
- PHYH (phytanoyl-CoA 2-hydroxylase)
- SLC16A6 (solute carrier family 16 member 6)
- WIPI1 (WD repeat domain, phosphoinositide interacting 1)
- PDE4DIP (phosphodiesterase 4D interacting protein)
- IGKC (immunoglobulin kappa constant)
- GULP1 (GULP PTB domain containing engulfment adaptor 1)
- DLC1 (DLC1 Rho GTPase activating protein)
- YARS1 (tyrosyl-tRNA synthetase 1)
- GPNMB (glycoprotein nmb)
- KLF4 (KLF transcription factor 4)
- ASNS (asparagine synthetase (glutamine-hydrolyzing))
- MICAL2 (microtubule associated monooxygenase, calponin and LIM domain containing 2)
- MXI1 (MAX interactor 1, dimerization protein)
- TACC2 (transforming acidic coiled-coil containing protein 2)
- GTPBP2 (GTP binding protein 2)
- CD200 (CD200 molecule)
- NIBAN1 (niban apoptosis regulator 1)
- RGS10 (regulator of G protein signaling 10)
- HERPUD1 (homocysteine inducible ER protein with ubiquitin like domain 1)
- ZFAND5 (zinc finger AN1-type containing 5)
- ADRB2 (adrenoceptor beta 2)
- CHAC1 (ChaC glutathione specific gamma-glutamylcyclotransferase 1)
- REG1A (regenerating family member 1 alpha)
- TRIB3 (tribbles pseudokinase 3)
- STK39 (serine/threonine kinase 39)
- BLVRB (biliverdin reductase B)
- GARS1 (glycyl-tRNA synthetase 1)
- XBP1 (X-box binding protein 1)
- CTH (cystathionine gamma-lyase)
- GFPT1 (glutamine--fructose-6-phosphate transaminase 1)
- WARS1 (tryptophanyl-tRNA synthetase 1)
- ARHGEF2 (Rho/Rac guanine nucleotide exchange factor 2)
- EPAS1 (endothelial PAS domain protein 1)
- NEDD4L (NEDD4 like E3 ubiquitin protein ligase)

Down-regulated or lower (103):
MYBL2, FSCN1, CLU, RGS2, ASPM, TTK, KIF14, HJURP, CDC20, LDLR, RAD21, CKS2, LMNB2, DNM1, TMEM100, ASF1B, MAGEA3, PTTG1, TUBA1A, PRC1, TRIP13, ANPEP, CEMIP2, CCNF, SERPINE2,
HMGB2, NES, AP2B1, GLIPR1, PSRC1, WWTR1, ARL6IP1, PCLAF, SRPX, AURKA, CRYBG1, PBK, SFN, DNMT1, CALM3, FOXM1, LAMB1, SYNM, NR2F1, KIF18B, UBE2S, COL9A3, PRKCA, KIF20A, CENPF,
DHFR, ZWINT, ARHGEF6, AURKB, NRIP1, PON2, CREB1, PBX1, MAGEA6, S100A4, ADI1, TYMS, TMEM255A, TUBB6, CSGALNACT1, ST3GAL5, TMT1A, FEN1, EFEMP1, BIRC5, CDK1, PEG10, CACYBP, KPNA2, TSPAN13,
NEK2, NLRP2, DDR1, KRT7, GTSE1, H4C3, TMEM14A, DNM1L, STMN1, LMNB1, TOP2A, TACC3, MGP, HMGN3, KRT5, PTPRZ1, PDE4B, CCNA2, MLLT11, NUSAP1, MMP7, APP, TUBB4B, GSTP1, JADE2,
FABP4, DLGAP5, KIF4A

Gene set: LJP005 A375 24H-SAR-245408-10
